# CPC016 NEU 24H-sb 218078-10.0

Organism: Homo sapiens
Source: Enrichr library LINCS L1000 Chem Pert
Set type: genes differentially expressed after treatment with a drug or compound
Resource: https://clue.io/

Up-regulated or higher (27):
UTP14A CLCNKB JAG2 CD1E JADE2 CST6 APOOL BRAP STX1A NHLRC2 RRP8 HEG1 ZNHIT6 SNCA BRD4 MVB12B NFX1 MAN2B1 RBM15B SMC1A CBX3 ZNF10 GABRA4 GNG5 MAPKAPK5-AS1
DNAJC2 ADH5

Down-regulated or lower (46):
- CLN8 (CLN8 transmembrane ER and ERGIC protein)
- HNRNPA3 (heterogeneous nuclear ribonucleoprotein A3)
- ANK1 (ankyrin 1)
- PTPN13 (protein tyrosine phosphatase non-receptor type 13)
- GPC4 (glypican 4)
- LOX (lysyl oxidase)
- BAD (BCL2 associated agonist of cell death)
- OR7A5 (olfactory receptor family 7 subfamily A member 5)
- ESYT1 (extended synaptotagmin 1)
- LILRB3 (leukocyte immunoglobulin like receptor B3)
- AMZ2 (archaelysin family metallopeptidase 2)
- IGFBP1 (insulin like growth factor binding protein 1)
- RFC5 (replication factor C subunit 5)
- ALG12 (ALG12 alpha-1,6-mannosyltransferase)
- TRIB3 (tribbles pseudokinase 3)
- ITGB6 (integrin subunit beta 6)
- ALDH9A1 (aldehyde dehydrogenase 9 family member A1)
- ST8SIA3 (ST8 alpha-N-acetyl-neuraminide alpha-2,8-sialyltransferase 3)
- RETREG2 (reticulophagy regulator family member 2)
- CD7 (CD7 molecule)
- MYL9 (myosin light chain 9)
- FTSJ1 (FtsJ RNA 2'-O-methyltransferase 1)
- FAM234B (family with sequence similarity 234 member B)
- MFNG (MFNG O-fucosylpeptide 3-beta-N-acetylglucosaminyltransferase)
- AGXT (alanine--glyoxylate aminotransferase)
- TMEM109 (transmembrane protein 109)
- KCNK7 (potassium two pore domain channel subfamily K member 7)
- MAU2 (MAU2 sister chromatid cohesion factor)
- ETAA1 (ETAA1 activator of ATR kinase)
- ABHD6 (abhydrolase domain containing 6, acylglycerol lipase)
- CD80 (CD80 molecule)
- CAPN10 (calpain 10)
- VCAM1 (vascular cell adhesion molecule 1)
- ACSBG1 (acyl-CoA synthetase bubblegum family member 1)
- ABI2 (abl interactor 2)
- NEU2 (neuraminidase 2)
- HSPA13 (heat shock protein family A (Hsp70) member 13)
- AGPAT1 (1-acylglycerol-3-phosphate O-acyltransferase 1)
- RBMS1 (RNA binding motif single stranded interacting protein 1)
- PPID (peptidylprolyl isomerase D)
- FAH (fumarylacetoacetate hydrolase)
- GATA3 (GATA binding protein 3)
- ZWILCH (zwilch kinetochore protein)
- IL16 (interleukin 16)
- MEST (mesoderm specific transcript)
- ADAM28 (ADAM metallopeptidase domain 28)
